Organism: Homo sapiens
Source: Harmonizome dataset NIBR DRUG-seq U2OS MoA Box Gene Expression Profiles
Set type: drug perturbation
Association: gene-drug perturbation associations by differential expression of gene following drug perturbation
Measurement: gene expression by RNA-seq

Increased expression (16):
- UBC (ubiquitin C)
- RPS11 (ribosomal protein S11)
- TIMM8B (translocase of inner mitochondrial membrane 8 homolog B)
- VIM (vimentin)
- RPL28 (ribosomal protein L28)
- EIF3H (eukaryotic translation initiation factor 3 subunit H)
- NME1-NME2 (NME1-NME2 readthrough)
- RPL31 (ribosomal protein L31)
- MEA1 (male-enhanced antigen 1)
- NDUFA11 (NADH:ubiquinone oxidoreductase subunit A11)
- NUP93 (nucleoporin 93)
- MRPL37 (mitochondrial ribosomal protein L37)
- RPS5 (ribosomal protein S5)
- C19orf33 (chromosome 19 open reading frame 33)
- BCO1 (beta-carotene oxygenase 1)
- LGALS1 (galectin 1)

Decreased expression (4):
SSH1, PCSK1N, NCOR2, CHAC1

Gene set: AA-15-VA57_0.01uM
Dose=0.01uM, p-Tolueneboronic acid, Endothelial Lipase (EL) Inhibitors targeting LIPG (Novartis, 79799)
Link: https://pubchem.ncbi.nlm.nih.gov/compound/79799
